Set: Sp8 Striatal Medium Six3 GSE102865 1
Species: Mus musculus
Database: Enrichr library RNAseq Automatic GEO Signatures Mouse
Study: GSE102865
Set type: genes differentially expressed between conditions of a GEO RNA-seq study

Up-regulated or higher (250):
Abca1, Abca9, Abcb5, Abcc3, Abhd4, Adap2, Add3, Adgre1, Ahcyl, Akap13, Aldoc, Ampd3, Anxa4, Anxa5, Apbb1ip, Apoe, Appl2, Arhgap30, Arhgap45, Arl11, Arpc1b, Arsb, Asb4, Atf3, Axl,
B2m, Bcl2a1b, Bin2, C1qa, C1qb, C1qc, Camk2d, Ccl3, Ccl6, Ccl9, Cd180, Cd33, Cd37, Cd53, Cd63, Cd86, Cd9, Cebpa, Celsr1, Cfh, Chd7, Cirsr, Cmtm4, Cpt1a, Creb3l2,
Creg1, Csf1r, Csf3r, Cst3, Ctsb, Ctsd, Ctsl, Ctss, Cx3cr1, Cyth4, Dbi, Dhrs1, Dock2, Eda2r, Ednrb, Egln3, Ehd4, Eif3j2, Elf4, Eml5, Epb41l2, Epha3, Eva1a, Evi2a, Fabp7,
Fcer1g, Fcgr1, Fcgr3, Fcrl2, Fnbp1, Fyb1, Gadd45g, Gm2810, Gmfg, Gna12, Gna15, Gpi1, Gpr157, Gpr34, Grn, Gsx1, Gusb, Havcr2, Hcls1, Hdac9, Hes5, Hexa, Hexb, Hpgds, Hpse,
Hspa1a, Htra1, Ide, Ifi27, Igdcc4, Igf1, Ighm, Il10ra, Il6ra, Il6st, Inhbb, Irf8, Irx1, Irx2, Itgav, Itgb2, Itgb5, Itm2b, Itprid2, Jun, Kcne5, Klhl6, Lair1, Lamp1, Laptm5,
Lcp2, Ldha, Lgals1, Lgals9, Lgmn, Lhx2, Lipa, Lox, Lpcat2, Lrp5, Lrrc25, Ltbp3, Ly9, Lyn, Man2b2, Map3k20, Ebf3, Megf10, Mertk, Mfap4, Mims2, Mmd2, Mns1, Mpeg1, Myo1f,
Naip2, Ncf1, Nckap1l, Nek6, Nek7, Nfia, Nfix, Npl, Nqo2, Tec, Nrp2, Nup35, Nwd1, P2ry13, P4ha1, Paqr8, Parvg, Pcna-ps2, Pcsk1, Pde3b, Pdzrn3, Peg10, Phka1, Pik3ap1, Pla2g7,
Plcg2, Pld4, Plek, Plod1, Plxdc2, Pon3, Pou3f2, Ppic, Prdm16, Ptafr, Ptn, Ptprc, Tns1, Pygb, Rab7b, Rac2, Rasal3, Rbm47, Rcn1, Renbp, Rhog, Rlbp1, Rnase4, RP24-229E19.1, Runx1,
Sash1, Sash3, Sat1, Scrn3, Sdc4, Selenbp1, Selenop, Sertm1, Shox2, Sirpa, Slc11a1, Slc15a2, Slc16a6, Slc25a5, Slc6a11, Slc7a7, Slit1, Snx8, Sox6, Spats2l, Spi1, Stat3, Stom, Sulf2, Syk,
Tcirg1, Tcn2, Tgfbr2, Tlr7, Tma7, Tmem273, Tnc, Tnfaip8, Tnfrsf1b, Lcp1, Tpcn1, Tpp1, Trem2, Trp53inp1, Tyrobp, Ube2ql1, Unc93b1, Vamp8, Vat1l, Vav1, Vsir, Vwa5a, Wipf1, Zfp423, Zmat3

Down-regulated or lower (250):
4930562C15Rik, Abr, AC152063.15, Actl6b, Adam19, Adamtsl1, Add2, Adora2a, Afdn, Ahcy, Akap1, Aldh1a3, Amer3, Ankrd12, Anks1b, Apc2, Arhgap33, Arhgef9, Armcx1, Atat1, Atxn7l1, Bach2, Bcl11a, Bcl11b, Bcl9,
Birc2, Brinp2, Cacna1c, Cacnb3, Camk1g, Camta1, Carmil1, Cbln1, Cbln4, Ccser1, Cd24a, Cdh22, Cemip, Cemip2, Chd3, Chrm1, Clmp, Cplx1, Csrnp3, Cwc22, Cwc22rt1, Cwc22rt2, Cwc22rt4, Cwc22rt5, Cwc22rt6,
Cwc22rt7, D630045J12Rik, Dact1, Dcbld2, Dcx, Dipk2a, Dkk2, Dlgap4, Dlx6, Dnah8, Drp2, Dpysl3, Drd2, Eif3j1, Elavl3, Elmo1, Enox1, Epb41, Epha4, Evl, Eya2, Fam222a, Fam78b, Faxc, Fbxo32,
Fdft1, Fdps, Fgd3, Fgd5, Fgf14, Fgf3, Flrt2, Foxp1, Frmd5, Gad1, Galnt17, Gdf11, Gm14654, Gm28042, Gm4353, Gm5909, Gpc1, Gpr21, Gpr6, Grik3, Grm4, Gucy1a1, Gucy1b1, Hdc, Hectd3,
Hr, Id4, Idi1, Igsf21, Ikzf2, Insig1, Insyn2b, Islr2, Jmjd7, Kalrn, Kcnh2, Kcnh8, Kcnj3, Kcnn1, Kdm6b, Kif26a, Kif5a, Klf7, Ksr1, LHFP, Lmbr1l, Lrfn2, Lrp8, Lss, Magi2,
Map1b, Mapk10, Mast2, Meis1, Meis2, Mfap1b, Mink1, Mnt, Mpped2, Mtcl2, Mtcl3, Mvb12b, Myo16, Nav1, Ndst3, Nectin1, Nedd9, Nefm, Nmnat2, Nnat, Nol4l, Nrxn3, Nts, Nudt4, Nxph2,
Oprl1, P2ry1, Padi1, Pbx1, Pcdh1, Pcdh20, Pdp1, Penk, Phactr1, Phc1, Pik3c2b, Pak1, Pla2g4b, Plcl1, Plcl2, Plekha5, Plekhh2, Plxna1, Pnma8b, Postn, Pou3f1, Ppm1j, Ppp1r12b, Ptch1, Ptprm,
Rab11fip4, Rara, Rbfox1, Rbfox2, Rgmb, Rgs8, Robo3, Ror2, Rpp25, Rps19-ps6, Rps6ka2, Rtn2, Runx1t1, Rusc1, Scaper, Scg5, Scrt1, Scube1, Sema3f, Septin5, Septin6, Sestd1, Sfxn3, Sgsm1, Shb,
Shtn1, Six3, Skap2, Slain1, Slc6a1, Slc6a6, Slco5a1, Slit3, Slk, Sorcs1, Sox13, Sp8, Sp9, Spg11, Sptan1, Sqle, Srebf2, St8sia2, Stac2, Stox2, Syt6, Tafa3, Tcf20, Tiam1, Tle4,
Tmem123, Tnr, Tox2, Trib1, Trim62, Tshz1, Tspan9, Ttc21b, Ttn, Tubb3, Unc13b, Unc79, Usp22, Utrn, Vldlr, Vta1, Wipf3, Wnk2, Wnt7a, Zbtb16, Zcchc14, Zfhx3, Zfp385b, Zfp558, Zkscan2
